Set: CPC006 EFO27 6H-teniposide-1.25
Species: Homo sapiens
Database: Enrichr library LINCS L1000 Chem Pert
Set type: genes differentially expressed after treatment with a drug or compound
Resource: https://clue.io/

Up-regulated or higher (72):
AAGAB ABCE1 ABCF2 ALDOC AOX1 ASB4 ATN1 ATP2A3 BMP1 BNIP3L C6orf62 CACNB2 CALM1 CAPN9 CASP6 CCNF CDK13 CDS2 CEP85 CFAP68 CFLAR CRB1 CRY2 CYSLTR2 DDX19A
DHRS9 DPF2 EHD2 ENDOU ERBB3 ERG28 FKBP1A GNA11 GOLGA2 GRTP1 HMBS HTR3A HUS1 HYMAI IGHA1 IGSF3 IL13RA1 IL1R2 INF2 INHBE ITGB5 KERA LHCGR LOXL1 MAP2K2
NMT1 NRP1 NUBP2 P2RY2 PDS5A PKIG PMS2P5 POLR1HASP PREPL PSMA7 PTGES PTMA PWP1 RB1 RBCK1 SERPINA6 TBC1D16 TEDAR ZNF839 ZNF84 ZNRF4 ZP2

Down-regulated or lower (78):
CCZ1, ACOT13, HMGCS1, ATP5MJ, CPNE6, ADK, COL5A1, MYCBP2, ABCA5, DKFZP434A062, CD63, ADI1, NTRK2, BTN3A1, B3GALT2, OXCT1, ATP2B1, MYL9, EDN1, CIC, ABR, COPS7B, CD84, ARHGEF40, EIF4G1,
ABHD2, CDKL5, CTRB2, COCH, TNFRSF9, C2CD2, RAB5C, AJAP1, ABCF2, ENPP1, MBD3, ACTB, BAIAP3, IKBKE, TSPAN6, GFI1B, ITGB5, ASB1, DIAPH1, LSR, LHFPL6, BRD4, ADRB3, NR4A3, ACAD8,
HROB, NSUN6, CEND1, CD47, AP1M2, BMAL1, DAXX, DENR, MPZL1, CHRNG, CUL9, GPATCH3, ABCC6, ARPP19, FERMT2, CLINT1, CROCCP3, TFDP1, IL1RN, CTTN, CRYGB, COPS8, RPN1, CLPX, KCNMA1,
ADCY9, HGF, CCT8L2
